Organism: Rattus norvegicus
Source: Enrichr library DrugMatrix
Set type: genes differentially expressed in rat or human cells and tissues after a compound
Resource: https://ntp.niehs.nih.gov/drugmatrix/

Up-regulated or higher (318):
Aadat, Acaa2, Acadl, Acsm2, Acss2, Acta2, Acyp1, Ada, Adtrp, Ahcy, Aif1, Ak3, Akr1b1, Ankrd13c, Anxa1, Apoa1, Arhgap27, Arhgdib, Arpin, Arrb2, Atp1b1, Atp5f1d, Atp5mc1, Atp6v0b, Atp6v0e2,
Atp6v1f, Atp6v1h, B3galnt1, Bcas2, Bpgm, Bri3, Bsg, Btf3, C1qa, C1qb, C1qc, C5h1orf210, Calm2, Capg, Ccl6, Ccn2, Ccng1, Cd53, Cd63, Cdc50a, Cdh1, Cdk1, Cdkn1c, Cebpd, Chchd3,
Chd1l, Chmp5, Churc1, Ciao2b, Cib1, Cisd1, Clcnka, Cldn3, Clec4a3, Clta, Cmbl, Cnn3, Cnot10, Cnot2, Col4a5, Cops9, Cox7a2l, Cox7b, Cp, Cpeb4, Cpt1a, Creg1, Csrp1, Cstb, Ctla2a,
Ctsf, Ctsh, Cyp2e1, Cyp4b1, Dapl1, Ddc, Decr1, Depp1, Dnaja2, Dnajc8, Dnajc9, Dnlz, Dpp7, Dram2, Dusp11, Dync1i2, Eif2s2, Erlin1, Ethe1, Etnk1, Ewsr1, Ezr, Fam120a, Farsb, Fbxo9,
Fcgr3a, Folr1, Fxyd2, G6pc1, Gadd45a, Galnt11, Gamt, Gchfr, Gclc, Ggh, Glod5, Glyatl2, Gnptg, Golga7, Gpx3, Gpx8, Grpel1, Gsta2, Gstp1, Guk1, Hadh, Hadhb, Hcfc1r1, Herpud1, Hibadh,
Hmgb1, Hnrnpk, Hoga1, Hprt1, Hrg, Hspa8, Hypk, Ibsp, Ifngr1, Igfbp2, Immt, Ints13, Irf2bpl, Itm2c, Khk, Klk1b3, Pnp, Kmt2b, Krt7, Lage3, Lamb1, Lamtor2, Laptm4b, Lcp1, Ldhal1,
Lifr, LOC100910973, LOC120101643, LOC494529, Lsm5, Lsp1, Ly86, Lyz2, Macrod1, Marchf6, Mcrip2, Mgp, Mrpl15, Mrpl18, Mrpl28, Mrps23, Mrps33, Mrps35, Mrps7, Ms4a7, Mtarc1, Naxd, Ndufb8, Ndufs6, Ndufs7,
Ndufv2, Nme2, Npc2, Nsmce1, Nupr1, Ovca2, Pabir1, Pacc1, Pbld1, Pck1, Pck2, Pdcd6ip, Per1, Pex5, Pfdn1, Pfdn5, Pgk1, Pkib, Pnrc2, Pole4, Ppfibp1, Ppp1ca, Ppp1r1b, Ppp1r36, Prss8,
Psma1, Psma6, Psmb4, Psmb7, Psmd3, Psme1, Psme2, Ptpn18, Pxmp4, Rab29, Rack1, Ran, Rap1gap, Rarres2, Rbbp7, Rbis, Rbm3, Ren, Rexo2, Rfwd3, RGD1561181, Rida, Rnasek, Rpl10, Rpl10a,
Rpl21, Rpl23, Rpl29, Rpl32, Rpl35a, Rpl39, Rps10, Rps11, Rps15, Rps17, Rps19, Rps20, Rps3a, Rps5, Rps6, Rps7-ps20, Rps8, Rpsa, RT1-DMb, Rtl8a, S100a4, Sar1b, Sccpdh, Sec11a, Selenof,
Selenoh, Selenow, Septin4, Serp1, Shisa5, Slc25a25, Slc37a4, Slc66a2, Smad5, Snrnp27, Snrpel1, Spcs3, Spp1, Srsf11, Srsf5, Ssr2, Stmp1, Sub1, Suclg1, Tacr1, Tagln, Tagln2, Taldo1, Tarbp2, Tbca,
Tceal8, Tgm2, Thap3, Timm10, Timm13, Tln1, Tm9sf1, Tmed10, Tmed2, Tmed9, Tmem205, Tmem223, Tmem252, Tnc, Tpm2, Tpt1, Trappc5, Trappc6a, Tsc22d4, Tspan3, Ttc1, Tuba1b, Txndc12, Txndc15, Txnip,
Tyrobp, Uba2, Ube2b, Ubxn6, Umod, Unc93b1, Use1, Usp2, Vdac3, Vmp1, Vps25, Vps29, Vsir, Wdr12, Xylb, Yipf1, Zfand6, Zfp746

Down-regulated or lower (282):
Abhd14b, Abhd17c, Acox1, Acsl3, Acsl4, Adamts1, Adora3, Adss2, Aifm1, Ak2, Akr1a1, Akr7a3, Alad, Alas2, Ammecr1l, Anp32a, Anpep, Ap2m1, Apoe, Arid2, Arl1, Arpc1a, Atp5mc2, Atp5mc3, Atp5pb,
Atp5po, Atp6v1a, Atp6v1c1, Babam1, Banf1, Bex3, Bkgd, Bmal1, Bpnt1, Btbd2, Btg2, Bzw1, Calb1, Calm3, Calml4, Canx, Card19, Cbx6, Ccdc126, Ccdc47, Cd74, Cdc42, Cela1, Ces1c, Cfl1,
Chd3, Chst10, Ciapin1, Cisd3, Clp1, Cltrn, Cmpk1, Cndp1, Coa5, Comt, Coprs, Cotl1, Cox14, Cox5a, Cpq, Crat, Crtap, Ctdsp1, Ctsl, Cuta, Cx3cl1, Cycs, Dao, Defb1, Degs1,
Dio1, Dis3l, Dnpep, Dpp4, Dstn, Dusp2, Dusp7, Dynll1, Echdc2, Egf, Ehd1, Eif4g2, Emc10, Enpep, Epcam, Ephx2, Fads1, Fahd1, Fahd2a, Fbln5, Fbp1, Fbxw5, Fos, Fth1, Furin,
G3bp2, Gabarap, Gatm, Gc, Glb1, Glmp, Glul, Grhpr, Gsta3, Gstt3, Gucy1b2, Hao2, Hmga2, Hmgn1, Hnrnpf, Hrk, Hsbp1, Hspa5, Iah1, Id3, Igfbp5, Igsf11, Inmt, Jade1, Jkamp,
Jun, Kcna2, Kctd6, Kiaa1191, Lactb2, Lamp1, Lamtor1, Ldhb, Ldhd, LOC103690178, LOC302085, LOC685548, Lrp2, Mdh1, Micos10, Mpc1, Mpp1, Msmo1, Msrb1, Mtarc2, Mtch2, Napa, Ndel1, Ndfip1, Ndrg1,
Ndufa3, Ndufa5, Ndufb5, Nedd4, Nedd8, Nherf1, Nlrp6, Nnt, Nsmaf, Nubp1, Nudt16l1, Ola1, Olfml1, Oplah, Osgin1, Ostf1, Pah, Palm2akap2, Pcbp1, Pccb, Pcsk7, Pdzk1ip1, Pecr, Pgam1, Pgap6,
Pgrmc1, Phb2, Pitpnb, Pkig, Pklr, Plac8, Plau, Pld2, Plekhb2, Plpp6, Pmpca, Pnrc1, Popdc2, Ppp1cc, Ppp2r1b, Ppp4r3a, Prdx1, Prdx2, Proc, Prph, Psmd11, Psme4, Psph, Pth2r, Pttg1ip,
Puf60, Rab11fip3, Rab17, Rab6a, Rai14, Ranbp1, Rbm8a, Rbpms2, Retsat, Rfk, RGD1564906, RGD1565889, Rhcg, Rmnd1, Rnf10, Rnps1, Rpl6, RT1-Da, Sae1, Samm50, Sat2, Sdc2, Sdcbp, Sdhb, Selenop,
Sephs2, Sesn1, Sfrp2, Sgta, Slc16a1, Slc17a5, Slc22a1, Slc22a12, Slc22a18, Slc22a2, Slc25a3, Slc25a4, Slc27a2, Slc3a1, Slc3a2, Slc40a1, Slc4a4, Slc6a8, Slc7a7, Slco1a8, Slpi, Smagp, Smco4, Snx5, Sod1,
Sostdc1, Sparc, Spp2, Sptbn1, Sult1c2a, Sumo3, Sypl1, Tcp1, Tff3, Timm17a, Tmed7, Tmem126a, Tmem14c, Tmem51, Tmpo, Tns1, Tollip, Trap1, Trim35, Trnt1, Tsc22d1, Tst, Ttc19, Tubb4b, Txn1,
Uap1l1, Ube2l3, Ubqln1, Ubqln4, Uqcrc2, Vdac2, Zfp469

Set: Cyclosporin A-70 mg/kg in Corn Oil-Rat-Kidney-3d
